Silenced gene: MTCH2
Species: Homo sapiens
Database: CM4AI KOLF21J CRISPRi Gene Perturbation Atlas, Harmonizome

Up-regulated genes (208):
A1CF, ABHD12B, ACE, ACOT1, ADH6, AGBL1, AGBL4, AIG1, AIPL1, ANKRD62, APOBEC1, APOC2, AQP3, ARG1, ASB4, ASCL5, ASIC4, ASL, B4GALT6, BEST3, BLID, BMI1, BYSL, C1orf87, C1QTNF2,
CACNG1, CCDC187, CCDC9B, CCL25, CCNDBP1, CD19, CD27, CD79A, CDH10, CDH17, CDRT15L2, CEP78, CFAP299, CHD5, CHRNG, CILP2, CLDN34, CLEC14A, CLIC2, CLIC5, COL17A1, CPA2, CRYBA1, CSTL1, CTRB1,
CTSS, CXCR6, CXorf58, CYP2D6, CYSLTR1, DCST1, DDI1, DEFB109B, DEFB131B, DEGS2, DESI2, DIAPH3, DNAH12, DNAH8, ELAVL4, EMILIN3, EMP1, ENDOU, ERFL, ERICH6, ERMN, ETV2, EVI2A, FAM229A, FGD2,
FGF18, FGF21, FIBIN, FIMP1, FOCAD, FPR3, FRG2C, GAL3ST2, GALNT9, GBP4, GFRA3, GLT1D1, GLYATL1B, GMPR, GNAT3, GNG7, GNMT, GOLGA8N, GPR146, GPR37L1, GPR83, H1-8, H2BK1, H3-5, HAO1,
HAS1, HBG1, HES7, HLA-DQA2, HNF4A, HSPA1L, HTR4, IARS1, IDH2, IGFL2, IKZF3, IL12RB1, IMPG2, INSRR, KCNF1, KCTD20, KIF19, KIF4B, KLK5, KRCC1, KY, LAMB2, LAMP5, LGALS14, LGALS2,
LHX6, LKAAEAR1, LMNTD1, LRRC63, LY6S, LYL1, MDN1, MEIG1, MINDY4B, MS4A8, MYO16, N4BP1, NAPRT, NFATC2, NOX1, NPAS4, NPIPA8, OR13A1, OR2AG2, OR52P1, OR56A3, OR5B2, OR5H2, OR6J1, ORM2,
PDE12, PDE7B, PF4V1, PHGR1, PMCH, POF1B, POLR2E, POTEF, POTEI, PTPN5, RBM7, RCVRN, RIIAD1, RRH, S100A14, SBSN, SCN10A, SCN1A, SCN2B, SDR16C5, SERPINB7, SFTPB, SIGLEC9, SIX6, SLC10A6,
SLC20A1, SLC37A4, SLC38A8, SLC46A3, SNRPF, SP5, SPATA22, SPATA9, SPDL1, SPEGNB, STRN3, SYN3, TDRD1, TDRD6, TESC, THRSP, TLR3, TMEM156, TMIGD2, TMPRSS11F, TNFRSF19, TOMM20L, TOR3A, TPMT, TRPC5OS,
TSPO2, UGT1A8, VEGFD, VPREB3, WDR87, WFDC1, ZAR1, ZNF48
